Organism: Homo sapiens
Source: Enrichr library Table Mining of CRISPR Studies
Set type: hits from tables of published CRISPR screens

Genes (15):
IDI1, ESR2, CKMT1, DYNLT5, RPL18A, DEDD, EML6, RTKN, SOX2-OT, HACL2, CCDC92, SULT1E1, IGSF1, EDN1, CRIM1

Set: Macrophage activated mrnas lncrnas upregulated, PMC5664287 (Table3)
Study: PMC5664287
